# MGS212 Human myotube hiPSCs v myoblasts GSE43183

Organism: Homo sapiens
Source: Enrichr library SysMyo Muscle Gene Sets
Set type: genes differentially expressed in disease samples or models against controls
Resource: http://sys-myo.rhcloud.com/

Down-regulated or lower (300):
ABI3BP, ADAMTSL1, ADGRE5, AK5, AKR1C2, AKR1C3, ALDH1A1, ALPK1, AMPD1, ANPEP, AOX1, APOBEC3B, APOBEC3G, APOL1, APOL6, ARHGEF6, ARNT2, ASB5, ASF1B, ATP8B1, AVPI1, B2M, BST2, BTN3A1, BTN3A2,
BTN3A3, C1QTNF2, C1R, C1S, CASP1, CASP4, CAT, CAVIN2, CCBE1, CCDC146, CCDC190, CCNA1, CCNE2, CCR4, CD109, CD180, CD274, CD82, CDK15, CDKN2A, CDKN2C, CDKN3, CEMIP, CEP55, CFH,
CGAS, CKLF, CLEC2B, CMAHP, CMKLR1, CNTLN, COL10A1, COMT, CPA2, CPED1, CRYBG1, CXCL11, CYBRD1, CYP4V2, CYTIP, DCN, DDX43, DDX60, DEPDC7, DMBT1, DOCK10, DPY19L2P2, DPYD, DTX3L, EBF3,
ECM1, ERAP2, EVI2A, EVI2B, F13A1, FAIM2, FAM111A, FAM111B, FAM180A, FAM24B, FAP, FBLN7, FBXO4, FERMT3, FGL2, FMNL1, FMO3, FMOD, FRK, GALNT5, GBP1, GBP2, GBP3, GIPC2, GLRB,
GLT8D2, GLYATL2, GPNMB, GPSM2, GSAP, GSTM1, H19, H2AC16, H2BC18, H2BC3, H3C3, HAS2, HERC6, HEYL, HLA-A, HLA-B, HLA-F, HLA-H, HOXA4, HOXA7, HOXB2, IFI16, IFI27, IFI30, IFI35,
IFI44, IFI44L, IFIH1, IFIT2, IFIT3, IHO1, IL1R1, IL20RA, IL7R, IRF9, IRX3, ISLR, ITGA10, ITGBL1, KCNE4, KCNJ15, KCNK2, KCNS3, KIF2C, KRT80, KRTAP1-5, LAMA2, LAPTM5, LGALS1, LGALS3BP,
LINC00189, LINC00518, LINC01554, LINC02899, LIPC, LMO7, LOC100128252, LOC100128816, LOC375295, LOC654433, LOC81691, LPXN, LRRN4CL, LY96, LYPD6B, MAP3K5, MARCHF3, MGARP, MGLL, MGP, MILR1, MME, MNS1, MOCOS, MOXD1,
MR1, MSTN, MT1E, MX2, MYF5, NAAA, NCAPG2, NDC80, NEGR1, NFIB, NFIC, NFIX, NMI, NMU, NRN1, NUPR1, OAS1, OAS2, OAS3, P2RX6, PADI2, PARP12, PARP14, PARP3, PARP9,
PBK, PCDHGA6, PCLAF, PECAM1, PER3, PID1, PINLYP, PLA2G4C, PLA2R1, PLAAT4, PLEKHA2, PLSCR4, PLXDC1, POSTN, PPP1R3C, PRDM8, PRECSIT, PRR16, PRRG4, PSMB8, PSMB9, PTGDS, PTGER2, PTGER4, PTPN22,
PTX3, PXMP4, QNG1, RAD9B, RANBP3L, RBL1, RCN3, RDH5, RERG, RFPL4AL1, RGS13, RGS4, RTL3, RWDD2B, S100A4, SAMD9, SAMD9L, SAMHD1, SCG2, SCN5A, SECTM1, SERPINB1, SFRP5, SHCBP1, SIM1,
SLC14A1, SLC66A1LP, SLFN11, SP100, SRGN, STAMBPL1, STARD5, STEAP4, STING1, SYNC, TAP1, TCEA3, TCF19, TERT, THBS2, THEMIS2, THSD1, TIFA, TLR1, TLR3, TMEFF2, TMEM108, TMEM140, TMEM171, TMEM54,
TMT1A, TNFAIP6, TNFRSF11B, TNFSF10, TNNT3, TRAC, TRIM38, UBA7, USP18, UTS2B, VAMP5, VDR, VEPH1, VNN1, VNN2, VTRNA1-2, WDR76, WIF1, WNT5A, XAF1, XG, ZBTB20, ZNF367, ZNF502, ZNF528

Study: GSE43183
